# LJP005 A375 24H-vemurafenib-0.12

Organism: Homo sapiens
Source: Enrichr library LINCS L1000 Chem Pert
Set type: genes differentially expressed after treatment with a drug or compound
Resource: https://clue.io/

Up-regulated or higher (141):
ABLIM1, ACKR3, ADD3, AHNAK2, AKR1C3, ALDH3A2, ALDH6A1, ANK3, ANXA4, ARMCX1, ARMCX2, ATF3, ATP1A2, BCL6, BST2, BTG2, C14orf132, C1RL, CBLB, CCNG2, CD14, CFB, CITED2, CLCA4, COL21A1,
CRABP1, CRABP2, CRYAB, CTSA, CYFIP2, CYP4B1, DBT, DCN, DDX17, DECR1, DNMT3A, DPYD, DST, EFHC1, EFNA1, EPHX1, FAM13A, FCGBP, FEZ1, GBP2, GJA1, GPM6B, GUSBP3, H1-2, H2AC6,
H2BC5, HCFC1R1, HMGN3, HPGD, IFI6, IKBKE, ISG15, ITM2B, JUP, KIZ, KLHL24, KRT15, KRT23, MAF, MAGEA3, MAGEA6, MATN2, MDFIC, MEF2C, MINDY1, MTSS1, MVP, NAV2, NEAT1, NEU1,
NINJ1, NR3C1, NRCAM, NSG1, NUPR1, ORAI3, OSBPL1A, OSBPL9, PAM, PBX1, PDGFD, PEG10, PELI1, PFN2, PIK3R1, PIR, PLA2G4A, PLAAT4, PLEKHB1, PRAF2, PRSS23, PRUNE2, PTN, PYCARD, RABAC1,
RABGAP1L, RHOBTB1, RSRP1, SCGB1D2, SCGB2A1, SCGB2A2, SCPEP1, SELENBP1, SELENOP, SERPINF1, SH3BGRL, SKAP2, SLC11A2, SLC35E2B, SLC38A1, SLC7A7, SOX2, SPATA20, ST6GALNAC2, SULT1A1, TFPI, TMEM35A, TMEM59, TMT1A, TOX,
TOX3, TP63, TPP1, TRA2A, TRIM2, TRIM22, TRPS1, TUBB2B, UCP2, VAMP1, VTCN1, WIPI1, YPEL5, ZIC1, ZMAT3, ZNF91

Down-regulated or lower (104):
- TCL1A (TCL1 family AKT coactivator A)
- SLCO4A1 (solute carrier organic anion transporter family member 4A1)
- ACTN1 (actinin alpha 1)
- ELANE (elastase, neutrophil expressed)
- TUBB6 (tubulin beta 6 class V)
- NOLC1 (nucleolar and coiled-body phosphoprotein 1)
- ARHGDIB (Rho GDP dissociation inhibitor beta)
- TYMS (thymidylate synthetase)
- HBB (hemoglobin subunit beta)
- CEMIP2 (cell migration inducing hyaluronidase 2)
- TLR4 (toll like receptor 4)
- HES1 (hes family bHLH transcription factor 1)
- MCM6 (minichromosome maintenance complex component 6)
- CXCL1 (C-X-C motif chemokine ligand 1)
- PPIF (peptidylprolyl isomerase F)
- CCND1 (cyclin D1)
- RAD51 (RAD51 recombinase)
- MYBL2 (MYB proto-oncogene like 2)
- STX1A (syntaxin 1A)
- UAP1 (UDP-N-acetylglucosamine pyrophosphorylase 1)
- DUSP6 (dual specificity phosphatase 6)
- EXO1 (exonuclease 1)
- PHLDA2 (pleckstrin homology like domain family A member 2)
- ADRB2 (adrenoceptor beta 2)
- DKC1 (dyskerin pseudouridine synthase 1)
- SLC20A1 (solute carrier family 20 member 1)
- CDC45 (cell division cycle 45)
- SLC35F2 (solute carrier family 35 member F2)
- GALNT14 (polypeptide N-acetylgalactosaminyltransferase 14)
- ZWINT (ZW10 interacting kinetochore protein)
- TSPAN8 (tetraspanin 8)
- MYC (MYC proto-oncogene, bHLH transcription factor)
- HNRNPAB (heterogeneous nuclear ribonucleoprotein A/B)
- DKK1 (dickkopf Wnt signaling pathway inhibitor 1)
- NRGN (neurogranin)
- RFC2 (replication factor C subunit 2)
- P2RX5 (purinergic receptor P2X 5)
- MT1G (metallothionein 1G)
- ENO1 (enolase 1)
- SH2B3 (SH2B adaptor protein 3)
- PDLIM5 (PDZ and LIM domain 5)
- EPHA2 (EPH receptor A2)
- SPRY2 (sprouty RTK signaling antagonist 2)
- CENPU (centromere protein U)
- ATAD2 (ATPase family AAA domain containing 2)
- INHBA (inhibin subunit beta A)
- PMAIP1 (phorbol-12-myristate-13-acetate-induced protein 1)
- RAD51C (RAD51 paralog C)
- PRC1 (protein regulator of cytokinesis 1)
- MGLL (monoglyceride lipase)
- MCM10 (minichromosome maintenance 10 replication initiation factor)
- PCLAF (PCNA clamp associated factor)
- COL4A2 (collagen type IV alpha 2 chain)
- MCM7 (minichromosome maintenance complex component 7)
- FN1 (fibronectin 1)
- ACOT7 (acyl-CoA thioesterase 7)
- TM4SF1 (transmembrane 4 L six family member 1)
- EFHD2 (EF-hand domain family member D2)
- SPRY4 (sprouty RTK signaling antagonist 4)
- NUSAP1 (nucleolar and spindle associated protein 1)
- YRDC (yrdC N6-threonylcarbamoyltransferase domain containing)
- FCN1 (ficolin 1)
- PNP (purine nucleoside phosphorylase)
- SRSF7 (serine and arginine rich splicing factor 7)
- KIF14 (kinesin family member 14)
- DUSP4 (dual specificity phosphatase 4)
- ENC1 (ectodermal-neural cortex 1)
- TGM2 (transglutaminase 2)
- UCK2 (uridine-cytidine kinase 2)
- RRM2 (ribonucleotide reductase regulatory subunit M2)
- IER3 (immediate early response 3)
- POLE2 (DNA polymerase epsilon 2, accessory subunit)
- MCM5 (minichromosome maintenance complex component 5)
- FEN1 (flap structure-specific endonuclease 1)
- MT1H (metallothionein 1H)
- EMX2 (empty spiracles homeobox 2)
- COL4A1 (collagen type IV alpha 1 chain)
- PFKP (phosphofructokinase, platelet)
- MCM4 (minichromosome maintenance complex component 4)
- GUCY1A1 (guanylate cyclase 1 soluble subunit alpha 1)
- CDC6 (cell division cycle 6)
- MT1X (metallothionein 1X)
- PHLDA1 (pleckstrin homology like domain family A member 1)
- MCM2 (minichromosome maintenance complex component 2)
- KRT18 (keratin 18)
- IGHM (immunoglobulin heavy constant mu)
- NIPA2 (NIPA magnesium transporter 2)
- TAF9 (TATA-box binding protein associated factor 9)
- CDC25A (cell division cycle 25A)
- DTL (denticleless E3 ubiquitin protein ligase adapter)
- GINS2 (GINS complex subunit 2)
- TARP (TCR gamma alternate reading frame protein)
- ANXA3 (annexin A3)
- ALDH1A3 (aldehyde dehydrogenase 1 family member A3)
- MICAL2 (microtubule associated monooxygenase, calponin and LIM domain containing 2)
- PRKACB (protein kinase cAMP-activated catalytic subunit beta)
- MAFF (MAF bZIP transcription factor F)
- NBL1 (NBL1, DAN family BMP antagonist)
- IGFBP3 (insulin like growth factor binding protein 3)
- EGR1 (early growth response 1)
- CXCL8 (C-X-C motif chemokine ligand 8)
- FOSL1 (FOS like 1, AP-1 transcription factor subunit)
- CA2 (carbonic anhydrase 2)
- AMD1 (adenosylmethionine decarboxylase 1)
